Gene list: GSE171177,GSE171181 1 V 0 E7107 HUMAN
Species: Homo sapiens
Database: Enrichr library RummaGEO DrugPerturbations 2025
Study: GSE171177, GSE171181
Set type: genes differentially expressed after treatment with a drug or compound
Resource: https://rummageo.com/

Up-regulated or higher (970):
AAR2, ABCC1, ABITRAM, ACBD3, ACKR5, ACTR5, ADAM20, ADAM21, ADAR, ADCY5, ADORA2A, ADPRM, ADRB1, AFF4, AFG2B, AGO1, AGO2, AHNAK, AJUBA, AKAP10, AKIRIN1, AKT1S1, ALDH8A1, ALDOB, ALG2,
ALKAL2, ALKBH3, ALS2, AMMECR1L, ANKDD1B, ANKHD1, ANKRD11, ANKRD37, ANKRD42, ANKRD6, ANKS1A, AOAH, AOC2, AOC3, APOBR, APOE, AQP6, ARCN1, AREL1, ARHGAP17, ARHGAP31, ARHGEF2, ARID1A, ARK2N, ARL6IP1,
ARRDC2, ARRDC3, ASB7, ASH1L, ATF7, ATG14, ATG16L1, ATMIN, ATP6V0A1, ATP6V1D, ATXN1L, ATXN7, ATXN7L3B, AURKC, AXIN2, B3GNT4, B4GALT5, BACH2, BAG3, BAZ2A, BCL10, BCL2L15, BCL9, BCL9L, BCO2,
BIRC6, BLOC1S3, BLTP1, BNIP1, BNIPL, BOD1L1, BRD1, BRF2, BSN, BTBD10, BTBD7, BTN2A1, BUD31, C10orf88, C11orf42, C18orf32, C1orf116, C1orf162, C1orf174, C1orf52, C1QTNF12, C20orf204, C3AR1, C6orf58, CA14,
CAND2, CASP8, CASTOR2, CATSPER3, CBFA2T2, CBL, CBLL1, CCDC17, CCDC38, CCDC62, CCDC81, CCDC9, CCDC97, CCNK, CCNT1, CCR6, CD160, CD163L1, CD200R1, CD28, CD48, CDC42SE1, CDCP1, CDK12, CDO1,
CDYL2, CELF1, CEMIP2, CEP89, CEP95, CFB, CHD4, CHD6, CHD8, CHMP1B, CHRM5, CHRNA10, CIITA, CILK1, CIRSR, CITED2, CLCN6, CLEC1B, CLEC4A, CMYA5, CNNM4, CNOT4, CNOT8, CNTF, COG1,
COG7, COLEC12, CORIN, COX19, CPNE2, CRAMP1, CREBBP, CRHR2, CRIM1, CRK, CRKL, CRY2, CSNK2A2, CSTPP1, CTDP1, CTLA4, CTNNA1, CTNNB1, CTNND1, CTSK, CUL3, CWC22, CYB5D1, CYP3A5, CYP3A7-CYP3A51P,
DACH1, DAZAP2, DCAF1, DCAF12, DCAF4L1, DCP1A, DCTN6, DDR2, DDX55, DERL2, DFFB, DHX38, DHX8, DIDO1, DNAAF1, DNAAF11, DNAH14, DNAJB4, DNAJC25, DNAJC27, DNAL1, DOK2, DOK3, DOP1A, DSCAM,
DSTYK, DUSP12, DYNC1H1, DYNC1LI2, DYNC2I1, DYRK1A, DYRK1B, E2F6, EAF1, EBLN2, ECD, EDC3, EDRF1, EEIG2, EFCAB14, EIF1, EIF1AD, EIF3F, EIF5, ELMO2, EMC1, EMP2, ENTPD4, EOLA2, EP300,
EPB41L4A, EPC1, EPC2, EPG5, ERCC6L2, ERMP1, ERN1, ERVK3-1, ERVW-1, ESAM, ETV3, EVI2B, EXD2, EXOC8, EYA3, EZH1, FAM120AOS, FAM120B, FAM168A, FAM168B, FAM20A, FAM222B, FAM24B, FAM43A, FARP1,
FBXL18, FBXL2, FBXO11, FBXO3, FBXO30, FBXO6, FBXW2, FHIP2A, FITM2, FLII, FMNL2, FNDC7, FNIP1, FOS, FOSB, FOXJ3, FOXK1, FOXO1, FOXO3B, FRAT2, FRMD3, FRMD4A, FUCA2, FUT4, GABARAPL2,
GABRR2, GATAD2B, GCC1, GCNA, GCNT3, GCNT7, GFOD2, GGT5, GLG1, GNAT2, GNRH1, GOLGA3, GOLGA4, GOLGA6L4, GOLGB1, GOSR1, GPATCH3, GPATCH8, GPN2, GPR107, GPR143, GPR171, GPR83, GRAPL, GRB2,
GRIA4, GRK7, GRTP1, GSPT2, GSTO2, GTF2B, GUCA1B, GZF1, H2AC6, H3C7, HAPSTR1, HAVCR2, HBEGF, HDAC5, HDGF, HECA, HECTD1, HELB, HERC1, HIC2, HIF1AN, HIPK1, HIVEP1, HIVEP2, HMG20A,
HRH2, HSBP1L1, HSFX2, HSPA2, HUS1, ICE1, ICOS, ID2, IDH1, IER3, IFIT2, IFIT3, IGF1R, IGF2R, IGFBP3, IL12RB2, IL16, IL17RA, IL20RB, INTS12, IP6K1, IP6K2, IQUB, IRF9, IRGQ,
IRS2, ISCU, ISY1-RAB43, ITGA5, ITPKB, ITPRIP, JADE2, JAM2, JMJD1C, JPH2, KANSL1, KANSL2, KAT6A, KBTBD2, KBTBD4, KBTBD6, KBTBD7, KCMF1, KCNAB1, KCNB1, KCNE5, KCNH8, KCNJ16, KCNN4, KCNS1,
KCNT1, KCTD10, KCTD5, KDM2A, KDM3A, KDM4A, KDM4B, KHDC4, KIAA2012, KIDINS220, KIF1B, KIF3B, KIF9, KLF3, KLHDC10, KLHL11, KLHL18, KLHL20, KLHL28, KLHL41, KLHL6, KMT2C, KTI12, LAMB1, LAMTOR3,
LATS1, LCOR, LIMA1, LLPH, LMBR1L, LMO2, LMTK2, LPIN1, LRIG1, LRIG2, LRIT3, LRP10, LRP6, LRRC37B, LRRC43, LRTM3, LRTOMT, LSG1, LSMEM1, LUZP1, LVRN, MAB21L3, MAFG, MAML1, MANBAL,
MAP1LC3B, MAP2K4, MAP2K6, MAP3K12, MAP3K13, MAP3K9, MAPK13, MAPKBP1, MARCHF8, MARF1, MARK3, MASP2, MBD4, MBIP, MBOAT4, MCC, MCL1, MED10, MED13L, MED17, MED23, MED28, MEF2D, MEIOC, METAP1,
METTL16, MGA, MINDY1, MIURF, MKI67, MKRN1, MKRN2, MKRN3, MLLT10, MMUT, MN1, MOK, MPZL3, MRFAP1L1, MRLN, MROH2A, MSL2, MTERF4, MTMR11, MTMR12, MTMR14, MTMR3, MTRF1L, MTRR, MTSS1,
MXD1, MYH11, MYLIP, MYLK2, MYT1, NAGPA, NBPF1, NBPF12, NCOA6, NDEL1, NDUFA2, NDUFAF5, NECTIN4, NEK2, NEXN, NGDN, NID2, NIPBL, NME1-NME2, NME9, NNAT, NOL9, NOMO3, NPRL3, NR1D1,
NR2C2, NRBF2, NRDE2, NSUN3, NTRK1, NUDT17, NUP160, NUP214, NXPE2, OAZ2, OMG, OR10Z1, OR4K2, OR51M1, OSER1, OTUD1, OTUD3, OVGP1, PANK2, PAPLN, PAQR7, PARD6G, PBXIP1, PCDHB13, PCDHB14,
PCF11, PDE4D, PDE6C, PDPK1, PDRG1, PDZK1, PER2, PEX5L, PHF12, PHF21A, PHKG1, PIGG, PIK3CG, PLA2G10, PLAC8L1, PLAGL2, PLCXD2, PLEKHA6, PLEKHB2, PLEKHM1, PLEKHM3, PLOD3, PML, PMS2, PNRC1,
PODXL, POFUT2, POLR1A, POLR1D, POLR2A, PPAN-P2RY11, PPIL4, PPP1R15B, PPP1R16B, PPP1R18, PPP1R36, PPP1R3D, PPP2CB, PPP2R2A, PPP2R2D, PRAG1, PRDM1, PRDM10, PRDM15, PRDM2, PRKCQ, PROC, PROSER1, PRPF3, PRPF8,
PRR14L, PSMD6, PTCH1, PTGER4, PTGES2, PUM1, PXDNL, QRFP, QRICH2, RAB22A, RAB2B, RAB5A, RAB5B, RAB7A, RABGGTB, RAD54L2, RALGAPB, RANBP10, RANBP2, RAPGEF2, RAPH1, RASL11A, RBAK-RBAKDN, RBBP5, RBM15,
RBM18, RBM22, RBM33, RBM39, RBM48, RBMS2, RBSN, RDH16, RELA, RELCH, RERE, RETREG3, RGPD5, RGS1, RIGI, RLF, RNASE3, RNASE7, RND1, RNF103, RNF111, RNF145, RNF185, RNF19A, RNF24,
RNF38, RNF39, RNF6, RNMT, RNPC3, RPS6KL1, RRAGC, RREB1, RRH, RRN3, RSRP1, RTF2, RUNDC1, RUNX3, SAFB, SALL2, SAMD8, SAMSN1, SAP18, SAR1B, SARAF, SBNO1, SCAF8, SCG2, SDSL,
SEC24B, SEC61A1, SEC61A2, SENP5, SERINC1, SERPINE1, SERTAD2, SETD1B, SETD2, SETD5, SETDB1, SFMBT2, SFPQ, SFTPB, SGK1, SGPL1, SH3D19, SH3GLB1, SHC1, SHC3, SHISA2, SIGLEC15, SIN3B, SIRPB1, SLC12A8,
SLC15A4, SLC18A2, SLC22A1, SLC25A44, SLC2A3, SLC38A1, SLC38A2, SLC39A3, SLC39A9, SLC67A2, SLC6A4, SLC7A6OS, SLFN12L, SLU7, SMAD7, SMCR8, SMG7, SMG8, SNAI1, SNIP1, SNORC, SNPH, SNX11, SNX18, SNX9,
SON, SP140L, SPATA2, SPNS2, SPPL3, SPRING1, SPRY4, SPTBN5, SPTY2D1, SQOR, SRRM5, STAP1, STARD3NL, STING1, STK35, STX3, STX6, SUOX, SURF6, SUSD2, SUSD5, SYF2, SYT12, SYTL2, SZRD1,
TAB2, TADA2B, TAF3, TAF7, TAGAP, TAGLN, TAGLN3, TANK, TBCC, TBCEL-TECTA, TBX19, TECTA, TEP1, TET2, TET3, TFG, TFIP11, TG, TGFBRAP1, TGOLN2, THAP1, THAP3, THEMIS2, THG1L, THSD1,
TIGAR, TLE3, TLK2, TMBIM6, TMCO1, TMED3, TMED7-TICAM2, TMEM126A, TMEM184C, TMEM185A, TMEM248, TMEM269, TMEM45A, TMEM81, TMEM87A, TNFRSF10B, TNFRSF10D, TNFSF13B, TOB1, TOB2, TOGARAM1, TOGARAM2, TOP1, TOR1AIP2, TOX4,
TP53BP2, TPRG1L, TRAPPC10, TREML2, TRERF1, TRIB1, TRIM38, TRIM4, TRIM44, TRIM52, TRMT44, TSC1, TSC22D2, TSHZ1, TSLIG2, TSPAN31, TSPYL1, TTC17, TUBB, TUG1, TULP4, TWNK, TXLNA, TXNDC11, TXNL4B,
TYW1B, TYW3, UBAP1L, UBE2H, UBE3C, UBOX5, URB1, USP30, USP38, USP42, USP50, USPL1, UTP23, UTP3, VAMP2, VCPIP1, VGLL4, VN1R1, VPS53, WAC, WASF2, WASHC2A, WASHC2C, WASL, WDR20,
WDR37, WDR45B, WDR47, WHAMM, WIPF2, WIPI2, WRAP53, WTIP, WWTR1, XPO7, YKT6, YLPM1, YTHDC1, YTHDF2, YY1AP1, ZBED4, ZBED6, ZBTB24, ZBTB43, ZBTB49, ZBTB5, ZBTB6, ZBTB9, ZC2HC1C, ZC3H13,
ZC3HC1, ZCCHC3, ZDHHC5, ZFAND2A, ZFAND5, ZFP64, ZFP82, ZFX, ZFYVE26, ZFYVE9, ZHX1-C8orf76, ZIK1, ZIM3, ZKSCAN1, ZKSCAN4, ZKSCAN5, ZKSCAN8, ZNF10, ZNF12, ZNF121, ZNF134, ZNF136, ZNF14, ZNF140, ZNF155,
ZNF160, ZNF174, ZNF175, ZNF189, ZNF211, ZNF224, ZNF227, ZNF23, ZNF236, ZNF24, ZNF256, ZNF26, ZNF263, ZNF268, ZNF275, ZNF28, ZNF281, ZNF292, ZNF3, ZNF30, ZNF304, ZNF317, ZNF329, ZNF333, ZNF337,
ZNF341, ZNF343, ZNF35, ZNF350, ZNF394, ZNF404, ZNF410, ZNF416, ZNF418, ZNF419, ZNF420, ZNF426, ZNF432, ZNF436, ZNF439, ZNF441, ZNF445, ZNF461, ZNF469, ZNF470, ZNF473, ZNF510, ZNF528, ZNF543, ZNF547,
ZNF548, ZNF549, ZNF550, ZNF557, ZNF559-ZNF177, ZNF564, ZNF567, ZNF568, ZNF570, ZNF571, ZNF581, ZNF585A, ZNF597, ZNF600, ZNF614, ZNF629, ZNF646, ZNF667, ZNF669, ZNF671, ZNF704, ZNF761, ZNF77, ZNF773, ZNF776,
ZNF791, ZNF792, ZNF793, ZNF8, ZNF805, ZNF816, ZNF829, ZNF830, ZNF844, ZNF845, ZNF878, ZNF880, ZNF888, ZNFX1, ZNHIT6, ZRANB1, ZSCAN32, ZXDB, ZZEF1, ZZZ3

Down-regulated or lower (1063):
AARD, ABCA7, ABCB7, ABCC4, ABCD3, ABCE1, ABHD3, ACAA2, ACACB, ACADM, ACADSB, ACAP1, ACBD7, ACER2, ACLY, ACSL3, ACSL5, ACTR10, ACTR3, ACTR3B, ACY1, ADA, ADA2, ADAT2, ADGRB2,
ADGRL1, ADSL, ADSS1, ADSS2, AFMID, AGA, AGBL2, AGPAT5, AGRN, AGTPBP1, AHCY, AIF1, AK1, AK2, AK9, AKR1A1, AKR1B1, ALCAM, ALDH18A1, ALDH3A2, ALDH5A1, ALDOC, ALG5, ALG9, AMOT,
ANAPC7, ANGEL1, ANKDD1A, ANKRD13A, ANKRD36, ANKS6, ANO9, AP3S1, APOO, APPL1, APTX, ARFGAP3, ARHGAP10, ARHGAP9, ARHGEF25, ARK2C, ARL10, ARL11, ARL4C, ARPC2, ARPC3, ARSG, ASDURF, ASIC1, ASS1,
ATG10, ATG16L2, ATG3, ATIC, ATOX1, ATP23, ATP5F1A, ATP5F1C, ATP5MC1, ATP5MF, ATP5PB, ATP5PD, ATP5PO, ATP8B3, ATPAF1, ATXN10, B3GLCT, B4GALT2, BABAM2, BAHCC1, BCKDHB, BCL2L2, BDH2, BEND3, BEX2,
BEX3, BICRAL, BID, BIVM, BLTP3B, BLVRA, BMAL2, BOLA2-SMG1P6, BRI3BP, BRME1, BZW2, C12orf75, C16orf95, C17orf75, C1GALT1C1, C1orf21, C1RL, C20orf96, C2CD2, C2CD5, C4orf46, C5, C8orf88, CAAP1, CALR,
CAMKK1, CAMKK2, CAMKMT, CAMKV, CAMTA1, CAND1, CASK, CBFA2T3, CCDC14, CCDC146, CCDC171, CCDC33, CCDC69, CCDC74A, CCDC88A, CCDC90B, CCND3, CCNE1, CCNE2, CCNI2, CCP110, CCT2, CCT4, CCT6A, CD1B,
CD1D, CD1E, CD72, CD83, CD8A, CD96, CDC45, CDC6, CDCA7, CDCA7L, CDK2, CDK4, CDKAL1, CELSR3, CENPH, CENPK, CENPP, CENPS-CORT, CENPV, CENPW, CEP128, CEP41, CEP78, CFAP418, CHCHD3,
CHCHD7, CHD1L, CHMP4B, CHPT1, CHRNA5, CISD1, CISD3, CKLF, CLASP2, CLMN, CLNS1A, CLYBL, CMSS1, CNBP, CNDP2, CNKSR1, CNOT10, CNTLN, COASY, COCH, COG6, COL16A1, COLGALT1, COMTD1, COPG2,
COPRS, COPS3, CORO2A, COX20, COX5A, COXFA4, CPNE7, CPSF2, CPVL, CPXM1, CREB3L4, CRELD2, CSE1L, CSTF2, CTDSP1, CTNNAL1, CTNNBIP1, CTPS1, CXXC5, CYB5A, CYFIP2, DAAM1, DAB2IP, DARS1, DARS2,
DBI, DBN1, DCTPP1, DCUN1D4, DDHD2, DDX1, DDX46, DDX60, DECR1, DENND10, DENND3, DERL3, DFFA, DGLUCY, DHCR7, DHFR, DHFR2, DHRS4, DHRS4L2, DHRSX, DHX58, DIPK1B, DLAT, DLGAP3, DMAC2L,
DMAP1, DNAAF3, DNAH1, DNAJC19, DNAJC5, DNASE1L1, DNM1, DNPH1, DNTT, DOCK11, DOCK2, DOCK3, DONSON, DPH6, DPY19L2, DPY19L3, DPYSL5, DRAP1, DRC8, DRC9, DSCAML1, DTD1, DTD2, DTNB, DUT,
DYM, DYNC1I2, DYNLL1, EBNA1BP2, ECHS1, ECI2, EEF2KMT, EFNB3, EHD4, EIF1AY, EIF2B3, EIF3K, EIF3M, EMB, EMID1, EML5, EML6, ENDOD1, ENOPH1, ENOX1, ENOX2, EPHA10, EPHB2, EPHB4, EPHX2,
EPRS1, ERAP1, ERAP2, ERGIC1, ESD, ESYT1, ETFA, ETHE1, ETNK2, EVL, EXOC4, EXOC6, F11R, FAAP100, FABP5, FADS2, FAF1, FAH, FAM114A2, FAM161A, FAM162A, FAM216A, FAM221A, FAM229B, FAM81A,
FAT1, FBLN5, FBN1, FDFT1, FDPS, FEN1, FGFR3, FGGY, FGR, FHOD1, FKBP3, FKBP4, FKBP5, FN3KRP, FXYD6-FXYD2, GABBR1, GABPB2, GALC, GALK1, GALNT12, GALNT15, GALNT6, GAPDH, GART, GATD3,
GATM, GBE1, GCSH, GDI2, GFI1, GGCT, GGPS1, GINS2, GINS3, GINS4, GK, GLB1L2, GLP1R, GLRX3, GLUL, GMDS, GMFG, GMPS, GNAS, GNB3, GNG4, GNL1, GOLGA8N, GON7, GPA33,
GPC2, GPHN, GPN3, GPR137C, GPRASP1, GPX7, GRID1, GRK4, GSTK1, GSTO1, GSTZ1, GTF2A1, GTF3A, GXYLT2, H1-0, H2AC20, H2AZ2, H2BC9, H4C15, HACD1, HADHA, HAT1, HAUS1, HDDC2, HEATR3,
HELLS, HENMT1, HERC3, HERC5, HES6, HHAT, HIBADH, HIGD1A, HIKESHI, HLTF, HMGB1, HMGB3, HMGN1, HNRNPAB, HNRNPC, HNRNPD, HNRNPH1, HOMER2, HOOK2, HPDL, HPRT1, HS2ST1, HSD17B4, HSD17B6, HSD17B8,
HSDL2, HSP90AA1, HSPA4L, HTRA2, HYAL3, HYDIN, ICMT, IDE, IDH2, IDH3A, IFI27, IFI30, IFI35, IFI6, IFT25, IGFBP2, IGLL1, IL32, ILDR2, IMMP2L, IMPA2, IMPDH1, IMPDH2, INSIG1, INTS13,
INTS6L, IPO11, IPO5, IPO7, IQCB1, IRAK4, ISOC1, ITFG1, ITGA4, ITGB1BP1, ITPRIPL1, IWS1, IZUMO4, JMJD7, JMJD7-PLA2G4B, JPH1, KBTBD11, KCNA6, KCNC4, KHDRBS1, KIAA1217, KIAA1671, KIFC2, KIZ, KLHL22,
KLHL23, KLHL31, KTN1, L2HGDH, LACTB2, LAIR1, LAP3, LARS1, LCMT1, LDHA, LDHB, LEPROT, LGALS3, LHPP, LIMS1, LMAN1, LMBR1, LMBRD2, LMO4, LNP1, LOC102724560, LONRF1, LOXL3, LPXN, LRBA,
LRPPRC, LRR1, LRRC28, LRRC42, LRRC8B, LRRC8C, LRRCC1, LTA4H, LTB, LYRM1, LYRM7, LYST, LZTFL1, MACIR, MAGOHB, MAMDC4, MANF, MAP3K21, MAP4K1, MAP7D3, MAPDA, MAPKAPK3, MARCHF6, MARCKSL1, MAT2A,
MBNL3, MBOAT2, MCCC1, MCM4, MCM6, MCM7, MCMBP, MCUR1, MDH1, MED12, MELTF, MESD, METAP1D, METTL21A, MFAP4, MFSD1, MGMT, MICALL2, MICOS13, MIMS2, MIOS, MIPEP, MMAB, MOCS1, MOV10,
MPC1, MPC2, MPND, MRE11, MRM1, MROH8, MRPL11, MRPL39, MRPS25, MRPS5, MSANTD3, MSH2, MSH3, MSH6, MSRB2, MTAP, MTCH2, MTFP1, MTHFD1, MTHFD1L, MTMR1, MTURN, MUSK, MYO19, MYO1G,
MYO7B, MZB1, N4BP2L1, NAAA, NADK2, NADSYN1, NAE1, NANP, NANS, NASP, NAT14, NAT8, NCS1, NDC1, NDUFA10, NDUFA2, NDUFA6, NDUFAB1, NDUFAF3, NDUFAF6, NDUFB1, NDUFB5, NDUFS1, NEB, NECAB3,
NECTIN3, NEDD1, NEU3, NFYB, NGLY1, NIPSNAP1, NIPSNAP2, NIT2, NLN, NME1, NNT, NODAL, NOL7, NOP56, NOTCH3, NPTX1, NR2C1, NRIP3, NRN1, NSMF, NSUN6, NT5DC1, NT5DC2, NT5DC3, NT5M,
NTAN1, NTAQ1, NTNG2, NTPCR, NUCB2, NUDT11, NUDT5, NUDT8, NUP107, NUP133, NUP155, NUP205, NUP43, NUP62CL, NUP88, NUTM2A, OGG1, OGT, OIP5, OMA1, OPRL1, ORAI2, ORC3, OXCT1, P4HA1,
PA2G4, PABPC1L, PAFAH1B3, PAICS, PAQR4, PAQR8, PARD3, PARN, PARVG, PCCA, PCCB, PCDHB11, PCLAF, PCM1, PCNA, PCOLCE2, PCYOX1L, PDCD5, PDE6B, PDE7A, PDHA1, PDHB, PDIA5, PDIA6, PDS5B,
PDSS1, PECR, PELI3, PEMT, PEPD, PFN2, PGGHG, PGM1, PGM2, PHF11, PHF7, PHKA1, PHKA2, PHKB, PHLDB2, PHPT1, PICALM, PIGM, PIGN, PIGP, PIGV, PIGW, PIGX, PIK3R3, PIN4,
PLAAT4, PLCB3, PLEKHA7, PLGRKT, PLPBP, PLXND1, PM20D1, PM20D2, PMEPA1, PMS1, PNKD, PNPT1, POGLUT1, POLA1, POLE4, POLR1A, POLR1B, POLR1E, POLR3B, POLR3K, PPA2, PPIA, PPM1N, PPP1R21, PPP2R1B,
PPP2R3C, PPP4R1, PPY, PRDX2, PRDX3, PRDX4, PRIM2, PRKD3, PRKDC, PRMT1, PRMT3, PROCA1, PRPS1L1, PRPS2, PRR3, PRRT4, PRTFDC1, PRXL2A, PRXL2B, PSIP1, PSMA3, PSMA4, PSMA5, PSMB10, PSMB7,
PSMB8, PSMB9, PSMC3, PSME1, PSME2, PSMG1, PTCRA, PTPN3, PTPRC, PTPRM, PTPRU, PUS7, PVRIG, PWP1, PXMP2, PYDC1, RAB27A, RAB28, RAB37, RAB3IP, RAB9B, RABEPK, RABGAP1L, RAD51B, RAD51C,
RAI1, RAP1GDS1, RAPGEF5, RAPGEFL1, RARS1, RASA4, RASA4B, RASL10B, RAVER2, RBBP7, RBBP8, RBBP9, RBFA, RBX1, RCAN1, RCSD1, RFC3, RFESD, RHOT1, RIDA, RIMS3, RMDN1, RMI2, RNASEH2B, RNF144A,
RPGR, RPS27L, RRAGD, RSU1, RWDD4, S100PBP, SANBR, SCAPER, SCD, SCGB1D1, SCMH1, SEH1L, SELENOH, SENP8, SEPTIN3, SEPTIN8, SERBP1, SERHL2, SETD9, SFTPA2, SFXN2, SFXN4, SGMS1, SH3GL3, SHFL,
SIGMAR1, SIRT5, SKAP1, SLAIN1, SLBP, SLC12A2, SLC14A1, SLC14A2, SLC16A1, SLC16A10, SLC19A1, SLC25A1, SLC25A10, SLC25A13, SLC25A14, SLC25A19, SLC25A20, SLC25A21, SLC25A29, SLC25A3, SLC25A37, SLC25A45, SLC29A1, SLC2A13, SLC2A4RG,
SLC35D4, SLC39A11, SLC4A4, SLC50A1, SLC5A3, SLC66A3, SLC67A1, SLCO1B1, SLF2, SLFN11, SLIT3, SMARCD3, SMC5, SMC6, SMDT1, SMIM11, SMIM30, SMYD2, SMYD3, SNRNP25, SNRPN, SNTA1, SOAT1, SOAT2, SOD2,
SORD, SPA17, SPATA17, SPATA24, SPG11, SPIDR, SPIN4, SPMIP4, SPTSSA, SQLE, SREBF2, SRP72, SRPK1, SRSF2, SRSF7, SSBP2, STAU2, STK24, STK32B, STK39, STMN1, STX2, STYXL1, SUCLA2, SUCLG2,
SUMF1, SUMO2, SUPT16H, SUV39H2, SVIP, SWI5, SYCE2, SYNGR1, SYTL1, TAGLN2, TANGO6, TAS2R20, TASOR, TBC1D16, TBC1D31, TBCA, TBCD, TCF7, TCFL5, TCP1, TECPR2, TERT, TESMIN, TEX15, TEX9,
TFCP2, TFRC, THEMIS, THNSL1, TIAM1, TIGD4, TIMCC, TIMP2, TIRAP, TLCD3A, TLCD3B, TLR5, TM7SF3, TMBIM4, TMCO4, TMEM120B, TMEM141, TMEM143, TMEM147, TMEM14B, TMEM237, TMEM38B, TMEM44, TMEM8B, TMEM97,
TMSB15B, TMTC4, TMX4, TNFRSF13C, TNK1, TOP6BL, TOPBP1, TOX4, TP53I11, TPGS2, TPI1, TPR, TRAF1, TRAF5, TRAPPC6A, TRIM14, TRIM37, TRIP13, TRMT2B, TRMT61B, TRNP1, TRPV1, TRPV6, TSEN15, TSEN2,
TSHR, TSLIG1, TSPAN2, TSPAN5, TSPAN6, TSPOAP1, TTC3, TTC7A, TTL, TTLL1, TTLL7, TUBA1B, TUBB, TXNDC16, TXNDC5, TYRO3, U2SURP, UAP1, UBA2, UBC, UBE2J1, UBE2Q2, UBE3D, UBXN11, UCHL3,
UCHL5, UCP2, UFL1, UFSP2, UGGT1, UMAD1, UNG, UPF3A, UPK3BL1, USP25, USP28, USP44, USP48, USP51, UTP18, UTP4, UTP6, UTY, VDAC1, VIPR2, VPS13A, VPS29, VPS36, VPS45, VRK1,
VWCE, WASHC3, WBP4, WDR31, WDR41, WDR59, WDR70, WDR77, WIPI1, WRN, WSB2, WWOX, XBP1, XNDC1N, XRN2, XTBD1, XYLB, YBEY, YBX1, YBX2, YJEFN3, YPEL1, YWHAQ, ZBTB14, ZCCHC17,
ZCWPW1, ZDHHC15, ZDHHC2, ZDHHC23, ZFP62, ZGRF1, ZMAT1, ZNF117, ZNF280D, ZNF347, ZNF41, ZNF485, ZNF514
